AZD-8055_A498
Homo sapiens, Harmonizome dataset Tahoe Therapeutics Tahoe 100M Perturbation Atlas

AZD-8055 perturbation in A498 cell line (Tahoe Therapeutics)

Set type: drug perturbation
Association: gene-drug perturbation associations by differential expression of gene following drug perturbation
Measurement: gene expression by RNA-seq

Increased expression (100):
- NAV2 (neuron navigator 2)
- FNDC3B (fibronectin type III domain containing 3B)
- CD44 (CD44 molecule (IN blood group))
- RABGEF1 (RAB guanine nucleotide exchange factor 1)
- GPC6 (glypican 6)
- SERPINE1 (serpin family E member 1)
- ARIH1 (ariadne RBR E3 ubiquitin protein ligase 1)
- RND3 (Rho family GTPase 3)
- EXT1 (exostosin glycosyltransferase 1)
- SOD2 (superoxide dismutase 2)
- MYH9 (myosin heavy chain 9)
- ZSWIM6 (zinc finger SWIM-type containing 6)
- AKAP9 (A-kinase anchoring protein 9)
- ZCCHC7 (zinc finger CCHC-type containing 7)
- HIVEP2 (HIVEP zinc finger 2)
- SPTBN1 (spectrin beta, non-erythrocytic 1)
- SPAG9 (sperm associated antigen 9)
- MSN (moesin)
- COG5 (component of oligomeric golgi complex 5)
- SUCO (SUN domain containing ossification factor)
- GOLGB1 (golgin B1)
- RPS6KC1 (ribosomal protein S6 kinase C1)
- NDEL1 (nudE neurodevelopment protein 1 like 1)
- SAMD4A (sterile alpha motif domain containing 4A)
- COG6 (component of oligomeric golgi complex 6)
- VPS13B (vacuolar protein sorting 13 homolog B)
- DOCK5 (dedicator of cytokinesis 5)
- ESYT2 (extended synaptotagmin 2)
- NFATC2 (nuclear factor of activated T cells 2)
- PALM2AKAP2 (PALM2 and AKAP2 fusion)
- ICAM1 (intercellular adhesion molecule 1)
- CRY1 (cryptochrome circadian regulator 1)
- NUP98 (nucleoporin 98 and 96 precursor)
- RUNX1 (RUNX family transcription factor 1)
- BLZF1 (basic leucine zipper nuclear factor 1)
- IQGAP1 (IQ motif containing GTPase activating protein 1)
- FAM107B (family with sequence similarity 107 member B)
- PDLIM5 (PDZ and LIM domain 5)
- PNPLA8 (patatin like domain 8, phospholipase A2)
- ECPAS (Ecm29 proteasome adaptor and scaffold)
- SEPTIN9 (septin 9)
- MYADM (myeloid associated differentiation marker)
- YWHAZ (tyrosine 3-monooxygenase/tryptophan 5-monooxygenase activation protein zeta)
- TRA2A (transformer 2 alpha homolog)
- HM13 (histocompatibility minor 13)
- MLF1 (myeloid leukemia factor 1)
- ZFAND3 (zinc finger AN1-type containing 3)
- INTS6 (integrator complex subunit 6)
- PLOD2 (procollagen-lysine,2-oxoglutarate 5-dioxygenase 2)
- RB1CC1 (RB1 inducible coiled-coil 1)
- MACF1 (microtubule actin crosslinking factor 1)
- ALCAM (activated leukocyte cell adhesion molecule)
- ELOVL5 (ELOVL fatty acid elongase 5)
- MCL1 (MCL1 apoptosis regulator, BCL2 family member)
- GPR176 (G protein-coupled receptor 176)
- MT2A (metallothionein 2A)
- VEGFA (vascular endothelial growth factor A)
- ASCC3 (activating signal cointegrator 1 complex subunit 3)
- VMP1 (vacuole membrane protein 1)
- DENND4A (DENN domain containing 4A)
- SEC24D (SEC24 homolog D, COPII component)
- CADM1 (cell adhesion molecule 1)
- LPP (LIM domain containing preferred translocation partner in lipoma)
- UBA6 (ubiquitin like modifier activating enzyme 6)
- CLTC (clathrin heavy chain)
- TMSB10 (thymosin beta 10)
- SPTY2D1 (SPT2 chromatin protein domain containing 1)
- SMG1 (SMG1 nonsense mediated mRNA decay associated PI3K related kinase)
- PLEC (plectin)
- MBNL2 (muscleblind like splicing regulator 2)
- PMM2 (phosphomannomutase 2)
- TPM3 (tropomyosin 3)
- CRIM1 (cysteine rich transmembrane BMP regulator 1)
- FNIP1 (folliculin interacting protein 1)
- ABTB2 (ankyrin repeat and BTB domain containing 2)
- ITGB1 (integrin subunit beta 1)
- EIF3H (eukaryotic translation initiation factor 3 subunit H)
- SLC41A2 (solute carrier family 41 member 2)
- ELL2 (elongation factor for RNA polymerase II 2)
- RPS2 (ribosomal protein S2)
- NRIP1 (nuclear receptor interacting protein 1)
- BRAF (B-Raf proto-oncogene, serine/threonine kinase)
- PCMTD1 (protein-L-isoaspartate (D-aspartate) O-methyltransferase domain containing 1)
- ITSN2 (intersectin 2)
- FOSB (FosB proto-oncogene, AP-1 transcription factor subunit)
- HERC4 (HECT and RLD domain containing E3 ubiquitin protein ligase 4)
- TTC3 (tetratricopeptide repeat domain 3)
- EIF2AK3 (eukaryotic translation initiation factor 2 alpha kinase 3)
- LYST (lysosomal trafficking regulator)
- CLIP2 (CAP-Gly domain containing linker protein 2)
- MYO1E (myosin IE)
- ATF6 (activating transcription factor 6)
- SBF2 (SET binding factor 2)
- PDXDC1 (pyridoxal dependent decarboxylase domain containing 1)
- NOP58 (NOP58 ribonucleoprotein)
- GNAI3 (G protein subunit alpha i3)
- BIRC6 (baculoviral IAP repeat containing 6)
- ABL2 (ABL proto-oncogene 2, non-receptor tyrosine kinase)
- COPA (coat protein complex I subunit alpha)
- ACBD3 (acyl-CoA binding domain containing 3)

Decreased expression (100):
- ASPH (aspartate beta-hydroxylase)
- IGFBP3 (insulin like growth factor binding protein 3)
- CP (ceruloplasmin)
- NAMPT (nicotinamide phosphoribosyltransferase)
- HSP90B1 (heat shock protein 90 beta family member 1)
- HSPA5 (heat shock protein family A (Hsp70) member 5)
- TXNRD1 (thioredoxin reductase 1)
- SCD (stearoyl-CoA desaturase)
- GLIS3 (GLIS family zinc finger 3)
- CAVIN1 (caveolae associated protein 1)
- ABCA1 (ATP binding cassette subfamily A member 1)
- HLA-B (major histocompatibility complex, class I, B)
- CA12 (carbonic anhydrase 12)
- CXCL8 (C-X-C motif chemokine ligand 8)
- PTMA (prothymosin alpha)
- CALR (calreticulin)
- AKR1B1 (aldo-keto reductase family 1 member B)
- FRMD4A (FERM domain containing 4A)
- PBX1 (PBX homeobox 1)
- RRBP1 (ribosome binding protein 1)
- PLIN2 (perilipin 2)
- ANXA4 (annexin A4)
- KPNB1 (karyopherin subunit beta 1)
- STAT1 (signal transducer and activator of transcription 1)
- ZMYND8 (zinc finger MYND-type containing 8)
- FN1 (fibronectin 1)
- PDIA3 (protein disulfide isomerase family A member 3)
- HIF1A (hypoxia inducible factor 1 subunit alpha)
- APOL1 (apolipoprotein L1)
- RPL35A (ribosomal protein L35a)
- ATP1B1 (ATPase Na+/K+ transporting subunit beta 1)
- HMGB1 (high mobility group box 1)
- VIM (vimentin)
- ACSL4 (acyl-CoA synthetase long chain family member 4)
- PTGR1 (prostaglandin reductase 1)
- RAI14 (retinoic acid induced 14)
- TPM4 (tropomyosin 4)
- RPS6 (ribosomal protein S6)
- FTL (ferritin light chain)
- HSPD1 (heat shock protein family D (Hsp60) member 1)
- TPM1 (tropomyosin 1)
- IFI16 (interferon gamma inducible protein 16)
- LAMB3 (laminin subunit beta 3)
- TPT1 (tumor protein, translationally-controlled 1)
- RRM2 (ribonucleotide reductase regulatory subunit M2)
- MKI67 (marker of proliferation Ki-67)
- SLC7A11 (solute carrier family 7 member 11)
- HLA-E (major histocompatibility complex, class I, E)
- GCLM (glutamate-cysteine ligase modifier subunit)
- RIGI (RNA sensor RIG-I)
- SEMA4B (semaphorin 4B)
- NFIB (nuclear factor I B)
- HNRNPA2B1 (heterogeneous nuclear ribonucleoprotein A2/B1)
- LMAN1 (lectin, mannose binding 1)
- NRP1 (neuropilin 1)
- PARP14 (poly(ADP-ribose) polymerase family member 14)
- EPS8 (EGFR pathway substrate 8, signaling adaptor)
- RHEX (regulator of hemoglobinization and erythroid cell expansion)
- AKR1B10 (aldo-keto reductase family 1 member B10)
- IFIT3 (interferon induced protein with tetratricopeptide repeats 3)
- CCL2 (C-C motif chemokine ligand 2)
- VDAC1 (voltage dependent anion channel 1)
- XAF1 (XIAP associated factor 1)
- P4HA2 (prolyl 4-hydroxylase subunit alpha 2)
- OXR1 (oxidation resistance 1)
- BRCA1 (BRCA1 DNA repair associated)
- RNF213 (ring finger protein 213)
- KIRREL1 (kirre like nephrin family adhesion molecule 1)
- AOPEP (aminopeptidase O (putative))
- PDIA6 (protein disulfide isomerase family A member 6)
- LOXL2 (lysyl oxidase like 2)
- DLG1 (discs large MAGUK scaffold protein 1)
- GLS2 (glutaminase 2)
- RPLP1 (ribosomal protein lateral stalk subunit P1)
- RTN4 (reticulon 4)
- WSB1 (WD repeat and SOCS box containing 1)
- SERPINE2 (serpin family E member 2)
- UBE2D2 (ubiquitin conjugating enzyme E2 D2)
- BAZ1B (bromodomain adjacent to zinc finger domain 1B)
- MAP1B (microtubule associated protein 1B)
- DGKD (diacylglycerol kinase delta)
- ARF1 (ARF GTPase 1)
- PXDN (peroxidasin)
- PDIA4 (protein disulfide isomerase family A member 4)
- ENO1 (enolase 1)
- LITAF (lipopolysaccharide induced TNF factor)
- TMEM123 (transmembrane protein 123)
- PRKDC (protein kinase, DNA-activated, catalytic subunit)
- SERBP1 (SERPINE1 mRNA binding protein 1)
- ABCC3 (ATP binding cassette subfamily C member 3)
- ITIH5 (inter-alpha-trypsin inhibitor heavy chain 5)
- COL8A1 (collagen type VIII alpha 1 chain)
- TRIM56 (tripartite motif containing 56)
- SRP72 (signal recognition particle 72)
- CD70 (CD70 molecule)
- GDA (guanine deaminase)
- ADAM10 (ADAM metallopeptidase domain 10)
- ANXA2 (annexin A2)
- RPS8 (ribosomal protein S8)
- HLA-C (major histocompatibility complex, class I, C)
